Flumatinib (mesylate)_KATO III
Homo sapiens, Harmonizome dataset Tahoe Therapeutics Tahoe 100M Perturbation Atlas

Flumatinib (mesylate) perturbation in KATO III cell line (Tahoe Therapeutics)

Set type: drug perturbation
Association: gene-drug perturbation associations by differential expression of gene following drug perturbation
Measurement: gene expression by RNA-seq

Increased expression (100):
- FGFR2 (fibroblast growth factor receptor 2)
- MYH9 (myosin heavy chain 9)
- HSP90B1 (heat shock protein 90 beta family member 1)
- HYOU1 (hypoxia up-regulated 1)
- PGK1 (phosphoglycerate kinase 1)
- KRT18 (keratin 18)
- PPP1R15A (protein phosphatase 1 regulatory subunit 15A)
- FAM13A (family with sequence similarity 13 member A)
- NPSR1 (neuropeptide S receptor 1)
- NFE2L1 (NFE2 like bZIP transcription factor 1)
- CEACAM5 (CEA cell adhesion molecule 5)
- PLEC (plectin)
- GFPT1 (glutamine--fructose-6-phosphate transaminase 1)
- SPTBN1 (spectrin beta, non-erythrocytic 1)
- TMSB4X (thymosin beta 4 X-linked)
- ERRFI1 (ERBB receptor feedback inhibitor 1)
- YWHAZ (tyrosine 3-monooxygenase/tryptophan 5-monooxygenase activation protein zeta)
- SRRM2 (serine/arginine repetitive matrix 2)
- ANLN (anillin, actin binding protein)
- AKAP9 (A-kinase anchoring protein 9)
- GARS1 (glycyl-tRNA synthetase 1)
- ITGA6 (integrin subunit alpha 6)
- TES (testin LIM domain protein)
- DDIT4 (DNA damage inducible transcript 4)
- ESYT2 (extended synaptotagmin 2)
- SLC2A1 (solute carrier family 2 member 1)
- KDM3A (lysine demethylase 3A)
- KMT2E (lysine methyltransferase 2E (inactive))
- RPS2 (ribosomal protein S2)
- DSPP (dentin sialophosphoprotein)
- CD46 (CD46 molecule)
- TNKS (tankyrase)
- HELZ (helicase with zinc finger)
- PRELID2 (PRELI domain containing 2)
- SET (SET nuclear proto-oncogene)
- TMF1 (TATA element modulatory factor 1)
- MAML2 (mastermind like transcriptional coactivator 2)
- ARGLU1 (arginine and glutamate rich 1)
- RAB6A (RAB6A, member RAS oncogene family)
- MACF1 (microtubule actin crosslinking factor 1)
- NUP58 (nucleoporin 58)
- TPR (translocated promoter region, nuclear basket protein)
- DSCAM (DS cell adhesion molecule)
- OGT (O-linked N-acetylglucosamine (GlcNAc) transferase)
- TCEA1 (transcription elongation factor A1)
- ERO1A (endoplasmic reticulum oxidoreductase 1 alpha)
- BNIP3L (BCL2 interacting protein 3 like)
- TPI1 (triosephosphate isomerase 1)
- HNRNPA2B1 (heterogeneous nuclear ribonucleoprotein A2/B1)
- HSD17B12 (hydroxysteroid 17-beta dehydrogenase 12)
- IGF2BP2 (insulin like growth factor 2 mRNA binding protein 2)
- LAMB3 (laminin subunit beta 3)
- USP9X (ubiquitin specific peptidase 9 X-linked)
- TMED2 (transmembrane p24 trafficking protein 2)
- SF3B1 (splicing factor 3b subunit 1)
- RAD21 (RAD21 cohesin complex component)
- CALCOCO2 (calcium binding and coiled-coil domain 2)
- CCNY (cyclin Y)
- GOLGA4 (golgin A4)
- ESRP1 (epithelial splicing regulatory protein 1)
- KMT2C (lysine methyltransferase 2C)
- MXI1 (MAX interactor 1, dimerization protein)
- TTC3 (tetratricopeptide repeat domain 3)
- CSNK1A1 (casein kinase 1 alpha 1)
- UACA (uveal autoantigen with coiled-coil domains and ankyrin repeats)
- ZNF292 (zinc finger protein 292)
- YEATS2 (YEATS domain containing 2)
- MBNL2 (muscleblind like splicing regulator 2)
- P4HA1 (prolyl 4-hydroxylase subunit alpha 1)
- KRT19 (keratin 19)
- HSPA8 (heat shock protein family A (Hsp70) member 8)
- RPL3 (ribosomal protein L3)
- SPTAN1 (spectrin alpha, non-erythrocytic 1)
- SLC31A1 (solute carrier family 31 member 1)
- SLCO1B3 (solute carrier organic anion transporter family member 1B3)
- NCKAP1 (NCK associated protein 1)
- CYP3A5 (cytochrome P450 family 3 subfamily A member 5)
- TANC1 (tetratricopeptide repeat, ankyrin repeat and coiled-coil containing 1)
- C1GALT1 (core 1 synthase, glycoprotein-N-acetylgalactosamine 3-beta-galactosyltransferase 1)
- HKDC1 (hexokinase domain containing 1)
- EIF4H (eukaryotic translation initiation factor 4H)
- PPP2R1A (protein phosphatase 2 scaffold subunit Aalpha)
- CLTC (clathrin heavy chain)
- RNASE1 (ribonuclease A family member 1, pancreatic)
- RAI1 (retinoic acid induced 1)
- KDM6A (lysine demethylase 6A)
- AVL9 (AVL9 cell migration associated)
- CPNE1 (copine 1)
- PRP4K (pre-mRNA processing factor kinase PRP4K)
- STARD4 (StAR related lipid transfer domain containing 4)
- PICALM (phosphatidylinositol binding clathrin assembly protein)
- UBQLN1 (ubiquilin 1)
- CEP57 (centrosomal protein 57)
- DST (dystonin)
- TMEM41B (transmembrane protein 41B)
- H1-4 (H1.4 linker histone, cluster member)
- RNF145 (ring finger protein 145)
- TLN2 (talin 2)
- ITPRID2 (ITPR interacting domain containing 2)
- ARHGAP12 (Rho GTPase activating protein 12)

Decreased expression (100):
GAPDH, TMSB10, UBC, GMDS, POTEF, EMP1, P4HB, RPS6, LMO7, ANXA2, FTH1, TXNRD1, RPS27A, PTMA, APLP2, TPT1, HSP90AA1, RPL23, EZR, VMP1, TM4SF1, B2M, ACTN4, PCBP2, FTL,
TBL1XR1, PDIA4, RPL28, PPIB, SIK3, RPL35A, DEK, S100A10, HMGB1, LOC112694756, PPDPF, TMC5, SPDYA, BCL2L1, AHNAK, HLA-A, H3-3B, SEPTIN9, RPS21, S100A9, RPLP1, RPS25, HLA-B, PABPC1, EEPD1,
FUS, LCN2, STAT1, IFI27, RPS24, TNFRSF21, AGR2, SLC20A2, CHCHD2, ROCK2, PRRC2B, AOPEP, TAX1BP1, CDK6, ASNS, HMGA1, STAU1, COBL, H1-0, RAB7A, LGALS3BP, MUC1, TUBB4B, MYO1D, CTNNA1,
RPL8, JUN, ST14, CD2AP, RPL38, HNRNPK, TUBA1B, RAB1A, LY6E, CEACAM6, RHOA, IFITM1, GSTP1, EIF2AK2, HSPA9, IER3, GCLC, SPIDR, HLA-E, CLDN7, ATP5F1B, ATRX, ATF5, SKAP1, TMEM123
